Organism: Homo sapiens
Source: Enrichr library LINCS L1000 Chem Pert
Set type: genes differentially expressed after treatment with a drug or compound
Resource: https://clue.io/

Up-regulated or higher (33):
C6orf47, JPT2, AKR1B1, KLF3-AS1, ACOX3, CDC40, HLTF, ABCA6, INPP5D, INF2, C1orf35, SH3BP5, CERS4, CD84, XBP1, FAM149B1, HLF, ARIH1, CUL4B, PRDM16, DYNLT3, AMDHD2, FFAR2, DOCK9, AOX1,
SYK, CLDN15, TNPO2, HEBP1, HOMER2, DTNB, BMP10, CXCR5

Down-regulated or lower (27):
- ABHD2 (abhydrolase domain containing 2, acylglycerol lipase)
- ADRA1A (adrenoceptor alpha 1A)
- ANAPC5 (anaphase promoting complex subunit 5)
- APMAP (adipocyte plasma membrane associated protein)
- BLOC1S1 (biogenesis of lysosomal organelles complex 1 subunit 1)
- CALY (calcyon neuron specific vesicular protein)
- CLEC7A (C-type lectin domain containing 7A)
- CLOCK (clock circadian regulator)
- CTRB2 (chymotrypsinogen B2)
- FAM234B (family with sequence similarity 234 member B)
- FKBP14 (FKBP prolyl isomerase 14)
- GATA1 (GATA binding protein 1)
- GHRHR (growth hormone releasing hormone receptor)
- GLRX (glutaredoxin)
- GRB10 (growth factor receptor bound protein 10)
- GRK6 (G protein-coupled receptor kinase 6)
- HESX1 (HESX homeobox 1)
- PLXNA1 (plexin A1)
- RNMT (RNA guanine-7 methyltransferase)
- RPL18 (ribosomal protein L18)
- SIKE1 (suppressor of IKBKE 1)
- SLC38A6 (solute carrier family 38 member 6)
- SLC3A2 (solute carrier family 3 member 2)
- SSTR3 (somatostatin receptor 3)
- TEAD3 (TEA domain transcription factor 3)
- ZNF783 (zinc finger protein 783)
- ZNHIT2 (zinc finger HIT-type containing 2)

Set: CPC006 A549 6H-mw-a1-12-10.0
